Organism: Homo sapiens
Source: Harmonizome dataset Carcinogenome Chemical Perturbation Carcinogenicity Signatures
Set type: small molecule perturbation
Association: gene-small molecule perturbation associations by differential expression of gene following small molecule perturbation
Measurement: gene expression by L1000 assay

Increased expression (502):
FOSL1, RELB, HERC6, IGFBP3, LCN2, BIRC2, TXNRD1, GFPT1, CNPY3, SHB, INPP1, CDK7, STX1A, ARHGEF2, CDPF1, ZFP36, GOLT1B, MMP1, TIPARP, TRIM13, KLHL21, GRB10, MAP7, H2BC21, SLC27A3,
DDIT4, HERPUD1, TENT4A, NPC1, HSPA1A, ADGRE5, CHMP6, GFOD1, NR1H2, CASC3, H2BC12, DDX10, MTHFD2, LOC128125814, EGR1, SMNDC1, TSC22D3, INPP4B, IFRD1, TBPL1, MICALL1, STK10, KDM5A, FUT1, PPP1R13B,
ATP11B, NPDC1, MLLT11, HSPA6, EPN2, AARS1, STAP2, CCNA1, HSPA1B, CSNK1E, ALAS1, TRIB1, ATF3, GTPBP2, IFNAR1, HSPB1, TNIP1, GNAI1, SMAD3, MMP13, SQSTM1, CAMTA2, PLA2G4A, TERF2IP, DNAJB2,
PLP2, CLDN4, NOL3, CD9, PPARG, GRWD1, PDGFA, RAB11FIP2, FOXJ3, GNL2, TES, NVL, RGS2, FBXO7, YIPF3, SPSB1, PTPRK, CSGALNACT2, PPP1R15A, MYC, BAG3, KHDC4, RFNG, PHKA1, EIF4A2,
RGCC, PTK2, ANO1, IL11, PIK3CA, SMIM40, FOXO3, TESK1, DNAJB1, STYK1, NDEL1, MAFF, CAB39L, KIFBP, YARS1, GPC1, UBQLN2, PTPN12, HTRA1, IL4R, POLD4, CYSLTR1, NOTCH1, CRISP2, POMZP3,
ABHD4, NFKB1, MMAB, NGRN, GADD45A, PTPN14, GTF2E2, DNM3, BPGM, SNCA, CLK3, IL1B, IER3, P2RY10, MTCH1, MACO1, KEAP1, TLR3, NCK1, TSC22D1, PRKX, ATF4, ABCC5, MAGIX, CEP57,
CDKN1B, ZBTB10, TP53BP2, TIMP2, VPS37B, SARS1, JUN, KRT86, TXNL4B, TPD52L2, PTK2B, ATF6, AGO2, GABRP, F11R, DNM1L, NR3C1, SOCS2, ARAP2, ZC3H12A, RIPK4, ASCC1, FBXO28, MAP1B, H2BC17,
LSR, AFF4, DUSP8, ADGRG1, SFTPB, COLEC10, TUT7, HLA-DRA, ABL1, CTSD, IGF2BP2, KLRC4, RIPK1, CD55, CIRSR, MBNL1, EDN1, DNAJB4, TRAPPC6A, BYSL, KIAA0513, RFC2, CMAS, TJAP1, NECAP1,
PDE8A, C5AR2, JOSD1, TFAP2A, GABRR1, PLA2G4C, BANP, HPSE, KAT6A, AGPAT4, ITGA2, YME1L1, ABCA12, OSGIN2, PLEKHA1, IPO13, CAMSAP2, EHF, FEM1C, SRC, IL2, MTFR1, SAYSD1, BAMBI, RLN1,
MMP7, RAP1GAP, CERT1, HSD3B2, LHCGR, LIN37, RALA, TAPT1, CCDC144A, SLC20A2, KDM7A, UBE2L6, TCIRG1, MRPS10, BTC, DCTN4, CIAO3, DHRS3, GPKOW, DNAJB9, ATP6V1E1, POU6F1, MON1B, CNTN5, HBP1,
SNAI2, BCAS2, RNF19A, FICD, MAD2L1BP, TBC1D15, BCL2L13, EPN3, SPOCK3, ERCC5, GTF3C3, JHY, UBE2H, ZNF674, CYTH2, HEY1, AIRIM, CTNND1, CREM, ABCG1, SERPINB2, LRRC8E, DNASE2B, CHN1, SMURF1,
PPP2R5E, SPINT1, HIVEP2, NUP58, ITGB6, LARP6, MYF5, MKLN1, RND1, CNKSR2, ELK4, RAI14, IL1RAPL1, BPHL, PRKG2, NMBR, N4BP3, MED8, PRMT8, CYP11B1, IL37, NUDT9, GLRA3, MAP7D1, CAMTA1,
DRD1, PIGA, RGPD8, RIOK3, TMEM156, ELL2, CDC42EP1, MYBPC2, TAS2R8, STBD1, SH3TC2, NIBAN1, EXOC6B, GAREM1, KIAA0408, ZFAND5, PLK3, PAIP2B, NFKBIA, SHC1, PIGB, HPCAL1, CYTIP, GRB7, TRIM56,
MTHFD2L, RTN2, PMAIP1, SORCS3, SH2B3, UBAP1, ACTR3, IFNA5, ZFP69B, GSDMB, NPHP1, TBCC, CCSER2, RAB3GAP1, REL, IQCB1, RNF103, MMP10, CACNA1C, PDE6C, PLA2G2F, CDCP1, GRM3, TIGD6, EPHA3,
NFE2L2, SVIL, KCMF1, RYR2, RSF1, TRIM49B, TMEM184B, FYN, SERINC1, NACA2, ETS1, RSAD2, TNFRSF11A, TICAM1, MORC1, CDH9, AMPD1, MFSD6, AGBL3, PSMB10, ANGPT2, STXBP5L, ERMAP, FRAS1, EYA1,
KRT12, BRD1, ST18, KRT81, FABP2, ZNF451, SH3GLB1, FBXW4, CDC42EP3, FOXF2, KDM6B, ATG101, HSPA1L, PELI1, NGFR, TMCC2, TFPI2, BIRC3, STS, PARP6, B3GALT4, MCF2L2, CLIP2, HSPG2, CYSLTR2,
STON1-GTF2A1L, GK2, MORF4L2, APOBR, SSX1, IMPG1, RRH, SNX16, AOC2, WBP11, H2BC6, SH3BP5, WAC, F2RL1, LRRC8B, FAM204A, KCNV2, KITLG, KLHL24, RBM22, RAB27B, GCC1, TAS2R9, CREB3L4, SQOR,
CCNDBP1, EPS8, SPTA1, RASAL2, PDE9A, PXDC1, NABP1, CFAP68, SLC25A30, STIMATE, HSPH1, HIVEP1, RTCA, TAF1D, ARHGAP22, B3GALT5, LOC100996750, SUCO, CASP10, C6orf89, RINT1, PADI2, DDX47, RABGGTB, CEBPZ,
RNF103-CHMP3, SRSF4, SLC25A31, MTMR2, QPCTL, SLC3A2, SAMD9, EPYC, CLIP4, MGAM2, VPS50, ZFAND1, OR2B6, UBR2, AP1G1, CCDC186, CRTAM, PEX11A, ULK1, PPP2R3C, SPO11, DIRAS2, ZNF80, ETV3, SUN2,
FKBP4, RFPL1, TRIM8, BICRAL, TRPC6, FBXO22, ANXA1, ANKRD11, ZNF157, PARP11, UFSP2, USP3, MROH9, SH2D2A, CRELD2, LUC7L2, CDC37L1, RTP4, SLC35A3, MBTD1, GPR87, MAPKBP1, PSME4, BNIP1, MMP27,
SLCO3A1, PURG

Decreased expression (366):
B4GAT1, SLC2A6, INTS3, PARP1, BLCAP, PLEKHJ1, RPS4Y1, POLE2, TSPAN4, STUB1, PROS1, RUVBL1, LBR, HMGA2, TCTN1, CD320, ZDHHC6, IARS2, PGAM4, DERA, CEBPA, MELK, PIP4K2B, TOP2A, CCNA2,
THAP11, PLK1, UBE2C, SUV39H1, PCCB, GAA, BIRC5, GALE, PSRC1, CDK1, CRYZ, EPB41L2, ICAM3, COG4, STMN1, AMDHD2, PSMG1, POLR1A, ZNF586, NISCH, HSD17B10, HACD3, GTF2A2, PYCR1, NUP85,
IDH1, MYBL2, SLC5A6, MRPL12, DAG1, SDHB, PEPD, PGM1, NT5DC2, GLOD4, LDHD, HYOU1, PSME2, HEATR1, G3BP1, PAFAH1B3, PCBD1, HSD17B11, AURKB, PCNA, PXMP2, AKR7A2, NLRP2B, CDC20, NIPSNAP1,
CDKN2A, POLR2L, BMP4, TFDP1, LYRM1, TLCD3A, PMM2, FKBP3, ALDOC, TARBP1, ISOC1, SKIC8, MAT2A, LYPLA1, ASF1B, FGFR4, LAGE3, PRCP, ATP6V0B, CENPA, KIF4A, ENDOG, ZNF443, MLEC, CASP3,
MRPS2, TBC1D10C, AGL, CDK4, RIOX1, BLOC1S1, ATP5MC1, HAT1, DECR1, DCK, RPA3, NENF, ACAA1, HTD2, PSMB3, DDX3Y, ARF5, TMEM106C, DNAAF2, TMEM97, CARHSP1, TMX1, AKAP8, CNDP2, HDAC1,
PPP1CA, PSME1, CBR1, POP5, SELENOT, DHRS7, ERBB2, UGDH, GCSH, PSMD10, SNX17, POLA1, CETN3, DCPH1, ATP5MF, MRPS16, PIK3R4, TRIP13, DTYMK, YTHDF1, MRPL11, NNT, NUDT1, SCAND1, HMGCS1,
MRPS7, GSTM2, PPP4C, TPM1, TARBP2, TRAPPC3, TMPO, UNC119, SPPL2A, UBL5, LYSET, TUBB6, ITGAE, BNIP3, TRAPPC4, SLC25A10, AK4, SCARB1, MAD2L1, PMPCA, PIGF, RMI1, PRPSAP1, TLR4, PRUNE1,
RBM14-RBM4, TSPAN3, MRS2, SRSF1, NDUFS3, COG7, NDUFA3, ERO1A, PKIG, MCM10, GET3, EIF4A3, NFIL3, CCNF, MYCBP, LSM5, DHRS1, ZW10, MAP3K12, LSM4, HADH, SRSF2, CTDSP1, PIGN, CDKN3,
LSM6, SRSF9, YKT6, RHOBTB1, GEMIN6, HAUS7, DLGAP5, CHEK2, VKORC1, SDHC, KIF11, ILK, LRIG1, ERH, VGLL4, DNAAF5, CST3, APEH, TSEN2, SCCPDH, AGMAT, KIFC1, HMGN1, ITGB1BP1, SORL1,
PHKB, TXLNA, PFN1, TSPAN6, ANAPC15, PRMT1, GCDH, MRPL4, PYGL, ICAM1, CPVL, GALK1, CD70, MTCH2, NUP210, PDSS1, SLC37A4, FCGRT, TCTN3, PHB1, WDR77, VAT1, ATP5MC3, PPA2, GLB1,
KCNN1, CHPT1, RXYLT1, CCNE1, POLR2I, VMP1, NUP62, TUSC2, SHCBP1, ACSF2, UNG, FIBP, NDUFA1, MARCKSL1, RAB32, MSL1, SEPHS1, ASGR2, EMC9, TWF2, BCL7C, MRPL19, AAAS, ELAVL1, KANSL1,
URM1, CNN2, PIH1D1, JPT1, GTF3C1, STAT1, NPC2, ATP5PD, HNRNPA2B1, TK1, WRAP53, CCNB1, IGFLR1, ADAM10, EDC4, UBE2G2, TEDC2, PFAS, GSTM5, POLR3K, KIF15, GNAI2, DUSP9, SACM1L, ELP5,
LSM3, ZMAT3, LRPAP1, PCM1, SASH3, MAP4K1, KYAT1, NFS1, STXBP2, NDUFB3, SIVA1, BAHCC1, PLA2G2D, PEBP1, SELENOF, PDE6D, SERPINF1, MEN1, FZD4, LAP3, RBBP4, PLIN3, TMEM177, ZMYM3, ALG6,
MTMR4, VDAC1, ECT2, QDPR, TRMT61B, ICMT, SH3D19, QTRT1, SIRT6, GDPD3, CNNM3, HNRNPH2, LOC112694756, F13A1, PARD6A, NAGPA, LY86, MSRB1, PLA2G15, NME4, COMMD8, NEDD8, AURKA, TRIM32, MYLK,
KIF18B, RNF130, SNRNP25, ANP32A, PLOD3, IQGAP2, STK25, STX10, TFAM, GYG2, MRPL34, NUP107, F8A2, EXOSC9, BCKDHB, PLCB3

Gene list: CRCGN014_HEPG2_24H:G23
hexachlorophene 40.0 um perturbation at 24 h in HEPG2 (Carcinogenome)
